Organism: Homo sapiens
Source: KnockTF
Method: differential expression after knockdown or knockout of a transcription factor or cofactor; direction is not given

Most changed genes, in the source's order (500):
MUC5B, GBA3, UPP2, UGT1A1, EFHB, MT1B, TFF2, CYP17A1, PRKX, MUC12, SCG3, UGT1A6, LRRC17, VIPR1, IFI16, SPINK5, SNAI2, CHRNA2, RGR, EMB, B4GALNT2, CCDC136, RBP2, POLR2J2, SCARNA16,
SERPINB2, ATP1A2, VNN2, DGKI, C14orf39, MEP1A, GPR162, JSRP1, KEL, NOS2, CDH3, ACTL8, SORCS3, CHST11, ECT2L, KRT37, LOC643201, DYNC1I1, PTPRE, MYO7B, LSAMP, DNMT3L, LAMC2, MICAL2, ST6GALNAC3,
COL1A1, HPGD, MYOM2, MCF2L2, MCOLN3, TDRD12, HMGCS2, CRABP2, CYP2C8, ALPL, OTC, OLFML2B, LCN2, RIPOR2, GPR61, PTPRT, VNN1, GP2, FGL2, MYLK2, DKK4, MYO18B, MMRN1, ABCA12, SLC25A34,
OVOL1, SLIT1, RDH12, ATP13A4, IPCEF1, SLC17A4, PLCH2, NPPB, SLC25A47, MAF, MMP1, TFF1, TNFRSF9, COL5A3, GNAO1, CACNA1F, PELI2, ACTC1, IHH, PRSS12, GCGR, CXCL2, TNFSF14, SLC1A7, HABP2,
INSIG1, PLG, PGLYRP2, EPSTI1, BANK1, KANK3, ANXA13, FGD5, MYH7B, CIDEC, XPNPEP2, SUSD2, MMP3, MOV10L1, PHACTR1, C1orf21, FBN2, PKHD1, PSG4, ALDH8A1, DYSF, TAF9B, SHD, RTBDN, SLC4A4,
ITIH1, USH1C, APOLD1, GAST, BEST2, APBA1, LRRIQ1, SPARCL1, DPYSL5, ITGAM, CMKLR1, SRI, SYT8, ACSM2A, UGT2B15, F12, CST4, LAMA2, RASGEF1A, AQP10, TMEFF1, PRSS22, S100A9, TTC22, CABP7,
RNF112, DGKB, DAAM2, SVEP1, GIPC3, HEPHL1, SLC5A11, AGR2, AIF1, SLC28A1, TBX10, PBLD, HOXC13, COL5A1, FAM169BP, ACE2, LGALS3, SLC26A3, HDX, ACSM2B, AGTR1, SIGLEC14, HOXA11, AKR1B10, RBPMS2,
MSH4, GUCY1A2, IP6K3, SPTA1, NEGR1, P4HTM, PXT1, GGN, C2CD4A, FAM99A, LOC441666, PNMA2, RTL5, AGXT2, SETBP1, TMEM63C, UGT2B11, DISP3, OLFML2A, ALOX12B, LOC440600, TRIM7, HBG2, DDX25, TTLL6,
HOXB7, UGT2B4, SYP, PLAAT2, UPB1, ASPDH, SLC15A3, PRICKLE2, TENT5C, TMED7-TICAM2, MMP25, SLC45A4, RIMS4, TNFSF13B, VTCN1, FCGR2A, NTNG1, LHFPL5, FABP6, WNT10B, DPYS, FERMT3, ADAM8, PRSS8, PIF1,
KRT7, CAPN8, BTN1A1, CNTN1, RAB27B, PPP1R16B, OCA2, SLC4A9, PTPN7, ABCA6, ACE, LRATD1, PLCXD3, PCDH9, PKD1L3, DLL4, PARP8, UCHL1, CCDC154, MAB21L4, DISP2, MRAP, TPPP3, IGFALS, MED12L,
LRTM2, PPIL6, NINJ2, HOXC8, VCAM1, LPO, ELAVL3, EVPLL, EID3, RNASE1, HAO2, TNFSF10, SULT2B1, BHMT, CHAC1, RASSF6, BSPRY, TBX15, SDCBP2, LAMB3, TCN1, SLIT2, PTPRD, BTNL9, AMIGO3,
IRF7, KRT39, LOC284632, KLKB1, IFI44L, IL40, CDHR5, BCL2A1, MAP1A, ESRP1, FAM171B, LRRTM2, AMOTL1, EFCAB5, GDA, GRIN1, MDFI, PRDM6, SLC16A9, PCSK1N, B3GNT4, C5orf34, TIMD4, HMMR, MATN2,
C19orf38, SLC4A5, WARS1, CYP8B1, HS3ST3A1, TROAP, TUBAL3, ARTN, FBXO39, B3GNT3, SLC17A1, FAT4, WFDC2, H1-4, APOA4, DLEC1, ARAP2, LIMCH1, HEPH, GRIK5, MYH1, EXPH5, TBC1D30, ULBP1, SLC9A2,
MLPH, PRG4, SLC8A2, VSX2, PACSIN1, FAM194C, MMP20, GABPB2, CIMIP5, PRDM8, RAB3C, CCDC144BP, TIMP4, WNT9B, PIGR, TNFRSF11B, AR, IL16, GLIS1, TMEM121B, CCDC73, DCHS2, PSORS1C1, CYS1, HEPN1,
GAS2L2, AKR1B15, NT5E, NRXN2, TANC2, CDC20, NGFR, PAG1, HAL, BUB1, CNGB1, EYS, H2BC13, AHRR, CDHR4, FLT1, TECTA, RADIL, LAMA1, AMHR2, TPPP, LINC02167, GNG12, MDFIC, FANK1,
H2BC21, CLEC4M, GBX2, FSIP2, SULT1E1, EEF1A2, FBP1, GPR173, NSG2, SCG2, MACC1, KIF14, LAIR2, MGAM, DLGAP5, CLUL1, CACNG4, CCNB2, VSIG1, TNN, NLRP12, CAND2, HYDIN, NSD1, SLC17A8,
KIRREL1, LILRB3, TRIM40, MMP2, PAPPA, PCLO, CENPA, SACK1D, EMX1, FAIM2, SOHLH1, KCNAB1, CACNB3, NUF2, LAPTM5, DEFB1, CES4A, CLDN14, SNAP91, ENTPD1, TDH, TIAM1, SLC49A3, ZDHHC22, CENPF,
SLC22A25, GLIPR2, AQP4, HTR1D, MAFB, ISM1, PDE8B, RAB33A, SHROOM3, H2AC18, KLRK1, FLJ21408, AGPAT2, JAM3, SULF2, ZIC5, PGBD3, ALDOB, TLE6, AKT3, EGR2, SYTL3, SLC2A3, EGFL7, FPGT-TNNI3K,
CYP4F2, CPT1C, BIRC5, TLX2, ARHGAP22, ZMYND15, UBE2C, UGT2B7, TMPRSS6, NRG1, CDKL1, TMEM121, SPAG5, LZTS1, ATP2B3, DCT, PTGS1, CECR2, CYTH4, HRH3, FGF1, KCNJ2, LGR6, TEC, GPR55,
ADAMTS14, CNTN4, MYH15, CREB3L1, LRRC43, GABRG1, GRM2, SLC13A4, RASEF, SERPINA12, SGSM1, RNF150, UCP3, MYL11, FUT7, PRKG1, POU3F1, CCIN, MB, ZNF521, DIO2, FLJ42393, TOP2A, AURKB, FMNL1

Perturbed factor: BCLAF1 (DataSet_02_112)
